# Posaconazole_SNU-1

Organism: Homo sapiens
Source: Harmonizome dataset Tahoe Therapeutics Tahoe 100M Perturbation Atlas
Set type: drug perturbation
Association: gene-drug perturbation associations by differential expression of gene following drug perturbation
Measurement: gene expression by RNA-seq

Posaconazole perturbation in SNU-1 cell line (Tahoe Therapeutics)

Increased expression (100):
SCD, PDE4B, HDAC9, SSBP2, SOX6, HNRNPA1, KMT2E, KDM3A, ERO1A, HMGCS1, HSPA9, EEF2, ECT2, ANKRD11, ANXA1, PCBP2, ELOVL5, EPS8, ZEB1, CCNL1, CPED1, UBA6, JMJD1C, ZNF292, EEF1A1,
QKI, SREBF2, FNDC3B, PICALM, PGK1, MKI67, NUP58, HSP90AB1, MYOF, LPP, NAMPT, RBPJ, CDC73, DYRK1A, EIF4A2, PDGFC, ZFAND3, RAB6A, CYP51A1, PPP3CA, CNOT6L, NCKAP1, MLLT10, BNIP3L, XPO1,
RPL3, WSB1, DSCAM, FAT1, TFG, CAMTA1, TXNIP, HELZ, RBMS3, ENO2, KDM6A, TNFRSF10B, ITGB1, PDIA6, HNRNPU, SESN2, SYNE2, PABPC1, BMP10, NFAT5, CLIP1, MSI2, RBM39, INPP4B, WAC,
STAG2, BNIP3, CASC3, PDS5B, RYBP, ADAM17, NPM1, DIAPH3, USP9X, SRRM2, PRELID2, FAM168A, CENPF, TOP2A, CALR, FDPS, SET, GPCPD1, YAP1, ANK2, ASXL1, RIOK3, ELP2, SFTPA2, LCORL

Decreased expression (100):
- GAPDH (glyceraldehyde-3-phosphate dehydrogenase)
- PKM (pyruvate kinase M1/2)
- ACTG1 (actin gamma 1)
- TPT1 (tumor protein, translationally-controlled 1)
- VCL (vinculin)
- PTMA (prothymosin alpha)
- AHNAK (AHNAK nucleoprotein)
- EGFR (epidermal growth factor receptor)
- LOC112694756 (uncharaterized LOC112694756)
- HSPA5 (heat shock protein family A (Hsp70) member 5)
- PDE4D (phosphodiesterase 4D)
- S100A6 (S100 calcium binding protein A6)
- CCND1 (cyclin D1)
- TMSB4X (thymosin beta 4 X-linked)
- B3GALT1 (beta-1,3-galactosyltransferase 1)
- ENOX1 (ecto-NOX disulfide-thiol exchanger 1)
- NBEA (neurobeachin)
- RPS6 (ribosomal protein S6)
- MINDY2 (MINDY lysine 48 deubiquitinase 2)
- SERPINB1 (serpin family B member 1)
- FOXP1 (forkhead box P1)
- ZBTB20 (zinc finger and BTB domain containing 20)
- EXT1 (exostosin glycosyltransferase 1)
- NPAS2 (neuronal PAS domain protein 2)
- OSMR (oncostatin M receptor)
- S100A4 (S100 calcium binding protein A4)
- ARL4C (ARF like GTPase 4C)
- RPL34 (ribosomal protein L34)
- RPLP0 (ribosomal protein lateral stalk subunit P0)
- RPL9 (ribosomal protein L9)
- GNAS (GNAS complex locus)
- RPS24 (ribosomal protein S24)
- RPL11 (ribosomal protein L11)
- EXOC6B (exocyst complex component 6B)
- NFE2L2 (NFE2 like bZIP transcription factor 2)
- IFI16 (interferon gamma inducible protein 16)
- TBC1D5 (TBC1 domain family member 5)
- STAT1 (signal transducer and activator of transcription 1)
- SQSTM1 (sequestosome 1)
- HLA-B (major histocompatibility complex, class I, B)
- NCEH1 (neutral cholesterol ester hydrolase 1)
- RPL13A (ribosomal protein L13a)
- RPS27A (ribosomal protein S27a)
- METTL15 (methyltransferase 15, mitochondrial 12S rRNA N4-cytidine)
- RPL35A (ribosomal protein L35a)
- RPLP1 (ribosomal protein lateral stalk subunit P1)
- HDLBP (high density lipoprotein binding protein)
- RPLP2 (ribosomal protein lateral stalk subunit P2)
- DDX17 (DEAD-box helicase 17)
- RPS8 (ribosomal protein S8)
- POTEF (POTE ankyrin domain family member F)
- NF1 (neurofibromin 1)
- RPL28 (ribosomal protein L28)
- GOLGA4 (golgin A4)
- RPL27A (ribosomal protein L27a)
- ARB2A (ARB2 cotranscriptional regulator A)
- ANKRD17 (ankyrin repeat domain 17)
- RPS23 (ribosomal protein S23)
- HM13 (histocompatibility minor 13)
- BBS9 (Bardet-Biedl syndrome 9)
- EIF5B (eukaryotic translation initiation factor 5B)
- RPL5 (ribosomal protein L5)
- VDAC1 (voltage dependent anion channel 1)
- SPRY4 (sprouty RTK signaling antagonist 4)
- RPS16 (ribosomal protein S16)
- KHDRBS1 (KH RNA binding domain containing, signal transduction associated 1)
- RPS21 (ribosomal protein S21)
- RALGAPA1 (Ral GTPase activating protein catalytic subunit alpha 1)
- HMGB1 (high mobility group box 1)
- WDPCP (WD repeat containing planar cell polarity effector)
- FBLN2 (fibulin 2)
- FKBP10 (FKBP prolyl isomerase 10)
- RPS28 (ribosomal protein S28)
- ANKRD12 (ankyrin repeat domain 12)
- ACBD6 (acyl-CoA binding domain containing 6)
- ALDH3A2 (aldehyde dehydrogenase 3 family member A2)
- SPIDR (scaffold protein involved in DNA repair)
- RPL26 (ribosomal protein L26)
- S100A10 (S100 calcium binding protein A10)
- TAPBP (TAP binding protein)
- RACK1 (receptor for activated C kinase 1)
- ATRN (attractin)
- RPS29 (ribosomal protein S29)
- PIWIL1 (piwi like RNA-mediated gene silencing 1)
- ZNF248 (zinc finger protein 248)
- PRKN (parkin RBR E3 ubiquitin protein ligase)
- PRDX2 (peroxiredoxin 2)
- PNRC1 (proline rich nuclear receptor coactivator 1)
- PPP2CB (protein phosphatase 2 catalytic subunit beta)
- S100A9 (S100 calcium binding protein A9)
- CMSS1 (cms1 ribosomal small subunit homolog)
- ZNFX1 (zinc finger NFX1-type containing 1)
- BRAF (B-Raf proto-oncogene, serine/threonine kinase)
- KLF3 (KLF transcription factor 3)
- GNAQ (G protein subunit alpha q)
- ESF1 (ESF1 nucleolar pre-rRNA processing protein)
- GLI2 (GLI family zinc finger 2)
- TAS2R14 (taste 2 receptor member 14)
- GANAB (glucosidase II alpha subunit)
- FAF2 (Fas associated factor family member 2)
